Organism: Homo sapiens
Source: Harmonizome dataset CMAP Signatures of Differentially Expressed Genes for Small Molecules
Set type: small molecule perturbation
Association: gene-small molecule associations by differential expression of gene following small molecule perturbation
Measurement: gene expression by microarray

Increased expression (100):
PSMD5 BAIAP2 NNAT SERPINH1 NAP1L2 CIAO1 SMC2 L1CAM HSPA6 YIPF2 UBE3A DNAJA1 TARBP1 CLASP1 ICA1 GTF2F2 HSPA1A POP1 CEACAM5 ZIC1 SUGP2 PAK1IP1 ITM2B ADISSP GSK3A
DNAJB1 STIP1 SIRT3 TGM5 PHEX RGS3 HLA-G NR2F2 APP WAS EID1 CFAP70 ANP32B BCL7A ADAM20 FLVCR2 BTBD2 STAM2 RBM28 C6orf47 CHORDC1 LIN7C HSP90AA1 PPID HIBCH
TBC1D17 TRIO MBOAT7 ZNF287 PPFIA1 HSPA4 RAPGEF2 E2F4 BICRA RDH11 FASTK CDK9 PCGF1 CACYBP ABHD3 DAAM1 KDM4B PCOTH HSPH1 USF2 BRF1 PIK3C2B CASP7 FKBP8 ITSN1
GNA11 AGT HSF1 PISD ERG28 HSPA4L ERN2 KIF23 FXR2 HTR4 MT1HL1 VAC14 SP110 SLC5A3 CITED2 ATP2B4 ANKRD28 FH B4GALNT1 PTP4A2 SHFL NEK1 GADD45A RCAN1 PTOV1

Decreased expression (98):
- EXOC3 (exocyst complex component 3)
- CAV3 (caveolin 3)
- TMPRSS5 (transmembrane serine protease 5)
- CUZD1 (CUB and zona pellucida like domains 1)
- CDK5 (cyclin dependent kinase 5)
- NPY6RP (neuropeptide Y receptor Y6, pseudogene)
- ADAM23 (ADAM metallopeptidase domain 23)
- PLAAT4 (phospholipase A and acyltransferase 4)
- DHTKD1 (dehydrogenase E1 and transketolase domain containing 1)
- STAC (SH3 and cysteine rich domain)
- HERPUD1 (homocysteine inducible ER protein with ubiquitin like domain 1)
- MFGE8 (milk fat globule EGF and factor V/VIII domain containing)
- SLC35G2 (solute carrier family 35 member G2)
- PLCD1 (phospholipase C delta 1)
- LOC100127972
- MCHR1 (melanin concentrating hormone receptor 1)
- DGKD (diacylglycerol kinase delta)
- AMN (amnion associated transmembrane protein)
- SH2D2A (SH2 domain containing 2A)
- TNS2 (tensin 2)
- SLC6A4 (solute carrier family 6 member 4)
- MYOZ3 (myozenin 3)
- CYP2B7P (cytochrome P450 family 2 subfamily B member 7, pseudogene)
- CCL11 (C-C motif chemokine ligand 11)
- KCNC3 (potassium voltage-gated channel subfamily C member 3)
- FGD1 (FYVE, RhoGEF and PH domain containing 1)
- NPY1R (neuropeptide Y receptor Y1)
- OR1D2 (olfactory receptor family 1 subfamily D member 2)
- DSG3 (desmoglein 3)
- MVP (major vault protein)
- MED31 (mediator complex subunit 31)
- NCSTN (nicastrin)
- MYOZ1 (myozenin 1)
- CDK5RAP2 (CDK5 regulatory subunit associated protein 2)
- CD3E (CD3 epsilon subunit of T-cell receptor complex)
- OCLM
- GSTA3 (glutathione S-transferase alpha 3)
- GPA33 (glycoprotein A33)
- COMMD9 (COMM domain containing 9)
- CCDC71 (coiled-coil domain containing 71)
- ABLIM3 (actin binding LIM protein family member 3)
- RRAS (RAS related)
- MYBL2 (MYB proto-oncogene like 2)
- PRKCD (protein kinase C delta)
- CSAD (cysteine sulfinic acid decarboxylase)
- HSD17B3 (hydroxysteroid 17-beta dehydrogenase 3)
- VIPR1 (vasoactive intestinal peptide receptor 1)
- POU5F1B (POU class 5 homeobox 1B)
- TAP1 (transporter 1, ATP binding cassette subfamily B member)
- FMO6P (flavin containing dimethylaniline monoxygenase 6, pseudogene)
- CP (ceruloplasmin)
- SLC17A9 (solute carrier family 17 member 9)
- C8B (complement C8 beta chain)
- EXOSC9 (exosome component 9)
- NOX5 (NADPH oxidase 5)
- SAG (S-antigen visual arrestin)
- FXYD6 (FXYD domain containing ion transport regulator 6)
- MED9 (mediator complex subunit 9)
- ADAP2 (ArfGAP with dual PH domains 2)
- GNAT3 (G protein subunit alpha transducin 3)
- SOX21 (SRY-box transcription factor 21)
- LINC00216 (long independently transcribed non-coding RNA 216)
- CBL (Cbl proto-oncogene)
- RDH5 (retinol dehydrogenase 5)
- SLC9A2 (solute carrier family 9 member A2)
- ATP1B2 (ATPase Na+/K+ transporting subunit beta 2)
- MMP27 (matrix metallopeptidase 27)
- HSPB7 (heat shock protein family B (small) member 7)
- PCSK7 (proprotein convertase subtilisin/kexin type 7)
- FSD1 (fibronectin type III and SPRY domain containing 1)
- PLCXD1 (phosphatidylinositol specific phospholipase C X domain containing 1)
- CARTPT (CART prepropeptide)
- LUZP1 (leucine zipper protein 1)
- PRDM14 (PR/SET domain 14)
- H3C8 (H3 clustered histone 8)
- TSPO2 (translocator protein 2)
- HTRA2 (HtrA serine peptidase 2)
- SCN10A (sodium voltage-gated channel alpha subunit 10)
- LGALS4 (galectin 4)
- FOXRED2 (FAD dependent oxidoreductase domain containing 2)
- PLA2G2A (phospholipase A2 group IIA)
- CYP2C19 (cytochrome P450 family 2 subfamily C member 19)
- VPS39 (VPS39 subunit of HOPS complex)
- SIGLEC15 (sialic acid binding Ig like lectin 15)
- FPR3 (formyl peptide receptor 3)
- MUL1 (mitochondrial E3 ubiquitin protein ligase 1)
- GLI3 (GLI family zinc finger 3)
- SEC24C (SEC24 homolog C, COPII component)
- DAAM2 (dishevelled associated activator of morphogenesis 2)
- NAA80 (N-alpha-acetyltransferase 80, NatH catalytic subunit)
- FAR2 (fatty acyl-CoA reductase 2)
- BYSL (bystin like)
- RBM4B (RNA binding motif protein 4B)
- APEX2 (apurinic/apyrimidinic endodeoxyribonuclease 2)
- LGALS13 (galectin 13)
- BBOF1 (basal body orientation factor 1)
- IFNA4 (interferon alpha 4)
- SLC6A3 (solute carrier family 6 member 3)

Gene list: monorden-325
